Organism: Homo sapiens
Source: Enrichr library RNAseq Automatic GEO Signatures Human
Set type: genes differentially expressed between conditions of a GEO RNA-seq study

Up-regulated or higher (250):
AC009502.1, AC087499.5, ADORA2B, ADPRHL1, AGAP2, AL137860.1, ALDH3A2, ALX4, AMPH, ANK1, APOE, ARHGAP44, ARHGDIG, ARVCF, ATOH8, ATP10B, ATP1B2, ATP4B, ATPAF2, B9D1, BAALC, BARX2, BLMH, BMP7, BPIFB1,
BST2, C14orf132, C17orf75, C22orf23, C7orf25, CACNA1C, CACNG7, CCDC102B, CCDC80, CDHR1, CELF2, CHRFAM7A, COLEC12, COX10, CRLF1, CSF2RA, CSTPP1, CTNS, CYB5D1, CYB5D2, DAB1, DOK5, DUSP15, DVL2, EDARADD,
EFNB3, EIF4EBP3, EMC10, ENOX1, ENTREP1, EPN2, EPS8L2, EYA1, FABP7, FAM110B, FAM174B, FAM222B, FBLN5, FGFR3, FLII, FLOT2, FPGT-TNNI3K, GABARAP, GAL, GALNT13, GALNT18, GJA3, GLOD4, GNAL, GRIA2,
GRID1, H2AJ, H4C11, HFE, HOXD13, HS3ST3B1, HS6ST3, IFT20, IL3RA, INPP5K, INSYN1, KAZN, KCNK1, KCNK6, KCNMA1, KCTD11, KCTD12, KDF1, KIF1A, KLHL35, LARGE2, LDLRAD4, LLGL1, LMX1B, LRP3,
LRRC37B, LURAP1, MAGED2, MAN1C1, MAOB, MAP2K4, MAPT, MAST1, MDFI, MED11, MED9, MEGF11, MEIOC, METTL16, MGAT4A, MGP, MGST1, MIEF2, MINK1, MYBBP1A, MYCBPAP, MYH10, MYH13, MYL9, NACAD,
NCBP3, NDEL1, NEK3, NEO1, NEURL4, NKAIN1, NKD2, NLGN2, NLK, NLRP2, NUDT14, NUP88, NXN, NYAP1, OGDHL, PAFAH1B1, PARVG, PCBP3, PCDH7, PDE3B, PDZD2, PECR, PHF12, PITPNA, PLCB2,
PLD2, PMFBP1, POLDIP2, PPFIA3, PRKAR2B, PRPF8, PTK6, RAB43, RABEP1, RASL10B, RENBP, RFLNB, RFTN1, RGPD5, RILP, RNF135, ROBO2, ROR2, RP11-15K19.2, RP11-201K10.3, RP11-822E23.6, RPAIN, RTN4RL1, RUNDC3A, SACK1G,
SAT2, SCARA5, SCN2A, SCO1, SEMA3G, SEPTIN6, SGCD, SGCZ, SGSM2, SHANK3, SLC16A2, SLC22A17, SLC29A4, SLC43A2, SLC46A1, SLC47A1, SMG6, SMIM11B, SNURF, SNX32, SOX8, SPTBN4, SREBF1, SRR, SSH2,
ST20-MTHFS, STARD5, STOX2, STX1B, STX8, SUPT6H, SUSD5, SYNPO, TBC1D30, TEKT3, TF, TINCR, TLCD3A, TMC6, TMEM102, TMEM256-PLSCR3, TMEM63C, TNFAIP1, TNS1, TP53TG3, TPPP3, TRIM16, TRIM16L, TRIM51, TRPV2,
TVP23C, UBBP4, UBE2G1, USP22, VAX1, VAX2, VMA12, VPS53, VWA1, WDR81, WNK2, WNT5B, YAF2, ZBTB4, ZNF18, ZNF286A, ZNF287, ZNF385D, ZNF415, ZNF503, ZNF521, ZNF536, ZNF704, ZNF804A, ZSWIM7

Down-regulated or lower (250):
AC004813.1, AC005943.2, AC009237.8, AC011043.1, AC083899.3, AC145212.2, AC245100.1, ADAMTS12, ADAP1, ADGRL2, ADORA2A, AFAP1L2, ALCAM, ANKRD33B, ANO1, AOC2, APOL1, AQP1, AREG, ARHGAP11B, ARHGEF28, ARHGEF9, B4GALT1, BARD1, BCORL1,
BMAL2, BMP8B, BRCA1, BRD9, BTBD19, BZW1P2, C5AR2, C5orf34, CACNA2D4, CCDC15, CCDC18, CCNE2, CD96, CDCA7, CDH13, CDK2, CELSR3, CEMIP, CENPK, CEP128, CEP152, CH17-264B6.4, CIT, CKAP2L, CLSPN,
CNTD1, CNTLN, COL6A3, CPAP, CRADD, CRKL, CSTF2T, CTD-2116N17.1, CTD-2207O23.12, CTNND2, CTSK, CUZD1, CWC22, DDX12P, DEPDC7, DGKI, DIAPH3, DNA2, DRD2, E2F7, E2F8, ECE1, ESAM, ESPNP, ETS1,
EXOC3L2, FAM111B, FAM169BP, FANCD2, FANCM, FAR2P2, FCGR2B, FIGN, GABRE, GFOD3P, GFRA1, GHR, GIMAP2, GNRH1, GSTCD, GTF2H2, GUCD1, GUSBP1, GVQW1, H3P6, HBE1, HBG2, HECA, HELLS, HENMT1,
HNRNPUL2-BSCL2, HSBP1L1, ICE1, IFITM1, INKA2, IQGAP3, IRF1, ITPRIP, KCNQ4, KDR, KIF15, KLF11, KLF5, KLHDC8A, KNTC1, KYNU, LHX8, LIPC, MAGEA1, MAGEA2B, MAGIX, MAP3K4, MASTL, MCM8, MDGA1,
MGAM, MGLL, MMP8, MSANTD2, MSH5, MSLN, MSMO1, MSS51, MTBP, MYBL1, NANP, NBEAP3, NDOR1, NEURL1B, NGEF, NIBAN3, NICN1, NOX4, NT5E, NUDT9, ODAD2, OR51B4, PAGE2, PCDH9, PCDHA8,
PDE7A, PER2, PIBF1, POLA1, POLQ, PRH1-PRR4, PROM2, PROSER2, PRRG1, PRRT2, PRSS53, PTX3, RAD51AP1, RMI1, ROBO4, RP11-22B23.1, RP11-321N4.5, RP11-343C2.11, RP11-347C12.1, RP11-392E22.9, RP11-419C5.2, RP11-47I22.4, RP11-551L14.8, RP11-762I7.5, RP4-669L17.8,
SCLT1, SDHAP1, SENP3-EIF4A1, SERPIND1, SLITRK5, SMC3, SMC6, SMIM11, SMN1, SPDL1, SPDYE2B, SPIN2A, SPIN4, SPOCK1, SPRY1, SSR4P1, SSTR2, SSX2, ST8SIA4, STC2, SYCE2, SYNE2, TCHP, TDRD3, TEX35,
TFPI2, TICAM2, TMEM116, TMPRSS15, TMPRSS4, TOP2A, TPMTP1, TRHDE, TRIM59, TSPAN5, UHRF2, VCX, VCX3A, WEE1, WNT9A, XRCC2, XXBAC-BPG246D15.9, ZBED8, ZC3H10, ZC4H2, ZCCHC3, ZGRF1, ZIK1, ZNF121, ZNF133,
ZNF154, ZNF195, ZNF200, ZNF214, ZNF223, ZNF239, ZNF266, ZNF331, ZNF367, ZNF416, ZNF492, ZNF519, ZNF530, ZNF542P, ZNF566, ZNF567, ZNF578, ZNF582, ZNF676, ZNF684, ZNF700, ZNF718, ZNF724, ZNF726, ZNF883

Set: Concomitant Bcorl1 Braf Vemurafenib-Resistant GSE107370 1
Study: GSE107370
